Organism: Homo sapiens
Source: ChEA3 benchmark signatures
Content: genes that go down after a single transcription factor is knocked out, knocked down or overexpressed (GEO study)

Genes (472):
ACAP3, ACLY, ACTB, ACTG1, ACTN4, ADAR, ADGRL1, ADRM1, AEN, AFAP1, AGAP3, AGO2, AKAP1, ALDOA, ALYREF, AMPD2, ANKRD13B, ANKRD52, ANTXR1, AP3D1, ARFGAP3, ARHGDIA, ARID1A, ARMC6, ASS1,
ATN1, ATP13A1, ATP1A3, ATP2A2, ATP6V0C, ATP8B2, ATXN2L, ATXN7L3, AVPR1A, B4GALNT4, BAG6, BAHCC1, BLTP2, BOP1, BRAT1, BSG, CACNA1H, CALR, CAPN15, CBS, CBX2, CBX6, CCDC137, CCDC85C, CCND1,
CCT3, CDC25B, CDH24, CDK4, CDK5RAP3, CDK6, CELF1, CERS2, CFL1, CHD3, CHERP, CHGA, CHTF18, CIC, CKB, CLCN7, CLPTM1L, CLUH, COA7, COL4A2, COLGALT1, COQ8A, COX8A, CPSF1, CRMP1,
CSNK1D, CSNK1E, CTBP1, CTXN1, DAZAP1, DBN1, DCXR, DDX21, DDX54, DENND4B, DHX37, DIDO1, DNM1, DNMT1, DOT1L, DPH2, DPP9, DPYSL5, DUS1L, DYNC1H1, DYNC2I2, E2F1, EDC4, EEF1D, EEF2,
EFTUD2, EHMT2, EIF3B, EIF3C, EIF4A1, EIF4G1, EIF5A, ENGASE, ENO1, ENTREP3, EP400, EPN1, EXOC7, EZR, FAAP100, FAM120A, FARSA, FAU, FBLN1, FBRSL1, FGFRL1, FKBP10, FKBP4, FKBP8, FLAD1,
FLNA, FLNC, FOXK1, FOXK2, FSCN1, FTH1, FTL, FUS, GALNT2, GAPDH, GATA3, GATAD2A, GCN1, GEMIN5, GIGYF1, GIT1, GPS1, GPSM1, GREB1L, GRN, GSE1, GSTP1, GTPBP6, H1-10, HAND2,
HCFC1, HDAC5, HEATR1, HES6, HGS, HIPK2, HMGA1, HNRNPA0, HNRNPAB, HNRNPF, HNRNPM, HNRNPU, HOOK2, HPDL, HSPA1B, HSPA5, HSPA8, HSPB1, HUWE1, ID1, IGF2BP1, IGFBP2, IGSF9, ILF3, IMPDH1,
INF2, INPPL1, INTS1, INTS3, IPO4, IRAK1, JPT1, KCNQ2, KDM6B, KIF18B, KIF1A, KIF26A, KLF16, KMT2B, KMT2D, LARP1, LDB2, LENG8, LIMD2, LMNB2, LOC102724560, LONP1, LRATD1, LRP3, LRP8,
LSS, LZTS2, MAP7D1, MAPK8IP3, MARCKSL1, MAST2, MAT2A, MAZ, MBD3, MCM3, MCM4, MCM5, MCM7, MCRIP1, MDK, MDM4, MDN1, MEX3A, MIDN, MLEC, MLLT1, MLXIP, MPRIP, MRPL12, MRPL38,
MRPS25, MSTO1, MT-ATP6, MT-ATP8, MT-CO2, MT-CO3, MT-ND3, MT-ND4, MT-ND4L, MT-ND5, MT-ND6, MTA1, MTCL2, MYBBP1A, MYCN, MYH9, NACC1, NBAS, NCDN, NCLN, NCOR2, NCS1, NEFM, NES, NFE2L1,
NFYA, NIBAN2, NISCH, NME2, NNAT, NOC2L, NOL6, NONO, NOP2, NOP56, NOTCH1, NPIPA1, NPIPB5, NPLOC4, NPM1, NT5DC2, NUCLEOLIN, NUDC, NUMA1, NUMBL, NUP188, NUP210, NUP62, OAZ1, P4HB,
PABPC4, PABPN1, PAGR1, PCBP4, PCNX3, PDGFRA, PDIA4, PELP1, PES1, PFAS, PFKP, PFN1, PGAM5, PGAP3, PHB1, PHOX2B, PIP5K1A, PKD1, PKD1P1, PKM, PLCG1, PLD3, PLEC, PLXNB2, POLD1,
POLE, POLR1A, POLR2A, POLR2E, POLR3H, POLRMT, POMZP3, PPP1R9B, PPP6R1, PPRC1, PRDX2, PRMT1, PRPF8, PRRC2A, PRRC2B, PRSS12, PSMD2, PTBP1, PTMA, PTMS, PTOV1, PTPRF, PTPRS, PUS1, PYCR1,
RABL6, RACK1, RALGDS, RALY, RANGAP1, RAVER1, RBM14, RCC1, RCC2, RCOR2, RECQL4, REPIN1, RHOT2, RNASE12, RNF40, RNF44, RNPS1, RPL13A, RPL15, RPL18, RPL18A, RPL28, RPL3, RPL36, RPL8,
RPLP0, RPLP1, RPLP2, RPS15, RPS16, RPS19, RPS2, RPS28, RPS2P5, RRP12, RRP9, RUSC1, S100A9, SAMD11, SAMD4B, SBF1, SCAF1, SCARB1, SCRIB, SEC61A1, SEPTIN9, SERBP1, SF3B4, SGTA, SHC1,
SIGMAR1, SLC16A1, SLC1A5, SLC22A5, SLC25A10, SLC25A21, SLC25A29, SLC25A37, SLC25A39, SLC25A6, SLC29A4, SLC38A10, SLC39A1, SLC4A2, SLC5A6, SLC6A6, SLC7A2, SLC7A5, SMARCA4, SMG1, SMG5, SMPD4, SNRNP70, SOX12, SPPL2B,
SPTBN2, SRMS, SRRM2, SRRT, SRSF1, SRSF2, SSBP3, SSBP4, STMN3, SULF2, TBC1D16, TBCD, TBKBP1, TBX2, TCF7L1, TCOF1, TELO2, TGIF2, THOP1, TK1, TLN1, TLX2, TMEM120B, TMEM132A, TMEM259,
TMEM94, TMSB10, TNPO2, TOMM40, TONSL, TP53I11, TRIM28, TRIM65, TSC2, TTLL12, TTYH3, TUB, TUBA1B, TUBB2A, TUBB3, TUBG1, TUFM, TXLNA, U2AF2, UBA1, UBE2O, UBE2S, UBQLN4, UBTF, UCHL1,
UHRF1, UNC5B, UNG, UQCRFS1, URB1, URB2, USP36, UTP20, VARS1, VCAN, VIM, WDR90, WIZ, WNK2, XPO5, XPO6, YBX1, YWHAG, ZC3H7B, ZMIZ1, ZNF512B, ZNF598

Experiment: MYCN SHRNA IMR575 HUMAN GSE80397 12HR RNASEQ DOWN
